Experiment: SNAI1 OE HUMAN GSE14773 CREEDSID GENE 371 DOWN
Species: Homo sapiens
Database: ChEA3 benchmark signatures
Content: genes that go down after a single transcription factor is knocked out, knocked down or overexpressed (GEO study)

Genes (278):
ACSL5, ADAMTSL2, AMIGO2, ANKRD20A9P, ANKRD36, ANKRD36B, APBA3, ASB2, ASB9, ATP1A3, ATP2B4, AXL, B3GAT3, BEX5, BIK, BIRC3, BRICD5, BST2, CA2, CABP1, CALM3, CALR, CAMSAP3, CARD9, CCDC142,
CCL26, CD24, CD55, CD74, CD83, CDC37L1, CDC42EP1, CDK2AP2, CDK6, CDKN2B, CEBPA, CEL, CENPT, CH25H, CHCHD10, CHGB, CHKB-CPT1B, CHST2, CIZ1, CLDN3, CNPY1, COL7A1, CRELD1, CRIP1, CRMP1,
CTHRC1, CTSS, DCXR, DKK1, DLG1-AS1, DNAAF3, DNAJA4, DNMBP, DOC2A, DYNC2I2, EBI3, ECM1, EDN1, EEF1A2, EFNB2, ESAM, ESM1, F13A1, F2RL1, FAM110C, FAM216A, FHL1, FKBP11, FOSL1, FOXA3,
FRMD5, FSCN1, FXYD5, GAPDHP62, GCHFR, GDA, GDPD5, GEMIN2, GPATCH11, GPRASP2, GPRC5A, GSAP, GZMB, HCFC1R1, HINT3, HLA-DPA1, HLA-DRA, HLA-DRB5, HOXA10, HS3ST3B1, IGF2, IGFBP2, IL12RB2, IL17RB, IL1RAPL1,
IL32, IL7, IRX3, ITGA2, ITM2C, ITPKA, JOSD2, KCNS3, KCTD12, KDM1B, KIF26A, KIFAP3, KISS1, KRT37, KRT81, KRTAP2-2, KRTAP3-1, LAMP3, LCN2, LCN6, LENG8, LETM2, LINC00115, LINC00622, LINC00629,
LINC00920, LINC00973, LINC00992, LINC01119, LPCAT1, LPL, LRFN1, LRRN1, LTBP2, LYPD1, MAMDC4, MAP3K14, MARCHF4, MDK, MET, METTL2B, MICAL1, MIR503, MIR503HG, MMP9, MPP4, MPV17, MSANTD3, MSLN, MUC13,
NCBP1, NECTIN3, NHERF2, NPDC1, NPTX2, NRGN, NT5E, ODF2, ORAI1, P4HB, PABIR2, PABIR3, PAEP, PALM2AKAP2, PALM3, PAN2, PAPSS2, PCLO, PCSK1N, PDE8B, PDGFRL, PDIA4, PEAR1, PEX6, PHF19,
PI3, PLA2G4A, PLAAT1, PLAT, PLAU, PLEKHG4, PLOD1, PMEPA1, PMS2P9, POLR2J2, PPDPF, PRKAR2B, PRKX, PROCR, PRPF4, PRPF40B, PRSS33, PRXL2C, QTRT1, RAB11B, RAB3B, RAI2, RBM24, RDM1, RELB,
RGS2, RGS9, RIN2, RNF128, RSAD1, RTN1, SAC3D1, SAPCD2, SCML1, SDSL, SELENON, SERPINE2, SERPINH1, SERPINI1, SGPP2, SHISA2, SIGMAR1, SIPA1, SKAP1, SLAIN1, SLC16A9, SLC25A39, SLC26A4, SLC44A2, SLC6A20,
SOS1-IT1, SPARC, SRM, SYTL2, TCF19, THOC6, TLCD1, TM4SF5, TMEM132D-AS1, TMEM141, TMEM158, TMEM171, TMEM200A, TMEM255B, TMEM50B, TMEM54, TMSB15A, TNC, TNFRSF9, TOMM34, TP53, TPSAB1, TPSB2, TPST1, TRAF1,
TRIM6, TSHZ3, TSPAN5, TSPAN7, TSPAN8, TUBGCP3, UCN, UCN2, UGT1A10, UGT1A8, ULBP2, UPP1, VGF, VSTM1, WFDC3, WNK4, WSCD1, XAB2, XK, ZBED2, ZBED8, ZDHHC12, ZFPM2, ZNF185, ZNF296,
ZNF526, ZNF711, ZNF92
